Gene list: Genes Changed In HD Vs Control iPSCs After 130 D Of Differentiation GSE109534
Species: Homo sapiens
Database: Enrichr library HDSigDB Human 2021
Study: GSE109534
Set type: gene signatures collected for Huntington's disease research
Resource: https://www.hdinhd.org/

Genes (32):
- NEAT1 (nuclear paraspeckle assembly transcript 1)
- NPAS1 (neuronal PAS domain protein 1)
- RUMY1 (regulator of UNG2 and MKLN1 interacting yippee protein 1)
- RUMY3 (RUMY family member 3)
- GAREM1 (GRB2 associated regulator of MAPK1 subtype 1)
- DHCR24 (24-dehydrocholesterol reductase)
- ALG10B (ALG10 alpha-1,2-glucosyltransferase B)
- SPTB (spectrin beta, erythrocytic)
- NTNG1 (netrin G1)
- SHOX2 (SHOX homeobox 2)
- INPP5D (inositol polyphosphate-5-phosphatase D)
- PCDHA2 (protocadherin alpha 2)
- NRGN (neurogranin)
- FDFT1 (farnesyl-diphosphate farnesyltransferase 1)
- RNF182 (ring finger protein 182)
- ASIC2 (acid sensing ion channel subunit 2)
- CXCL14 (C-X-C motif chemokine ligand 14)
- ALG10 (ALG10 alpha-1,2-glucosyltransferase)
- H2BC18 (H2B clustered histone 18)
- RUMY4 (RUMY family member 4)
- CPNE5 (copine 5)
- ACSBG1 (acyl-CoA synthetase bubblegum family member 1)
- MT3 (metallothionein 3)
- ATP10B (ATPase phospholipid transporting 10B (putative))
- PCDHA3 (protocadherin alpha 3)
- PTCHD4 (patched domain containing 4)
- RUMY2 (RUMY family member 2)
- LHX6 (LIM homeobox 6)
- CDKN1A (cyclin dependent kinase inhibitor 1A)
- PLA2G3 (phospholipase A2 group III)
- PKIB (cAMP-dependent protein kinase inhibitor beta)
- RASL11B (RAS like family 11 member B)
